Organism: Homo sapiens
Source: Harmonizome dataset LINCS L1000 CMAP Chemical Perturbation Consensus Signatures
Set type: small molecule perturbation
Association: gene-small molecule associations by differential expression of gene following small molecule perturbation
Measurement: gene expression by L1000 assay

Increased expression (274):
NME1 MMP27 LINC00652 FAM76A MRPL12 H2AX WSB1 TSPAN9 TECTA GRM6 CNGB3 LINC00339 RSRC1 ARPC1B LATS1 MPG TRIM31 ULBP1 SLC25A6 SDC1 CPNE1 GRM1 PPP4C C1orf105 WDR70
ZBTB44 HMBS CCDC30 TBC1D29P GYPC GABRA6 ASPSCR1 PYCR1 TFDP3 OGFOD3 WSCD2 BCS1L KCNJ3 TCP10L KLHL29 TSPAN5 PYCARD CUL5 UROD GPR18 ASIC1 CACNB4 GPS1 KIF25 BICDL1
LINC00588 CXCL5 HGS CSN3 SNRPN LDLRAD4 TRPC3 ZIC4 TRMT112 VPS11 TRPM2 IFNA4 ANXA2 COPS7B TFAM RRAGB KRT31 OR7E24 IGFBP7 LGALS1 H1-0 RAB31 SIPA1 GLB1L IFT46
TPM1 AAK1 RELN FRMPD4 IFNA10 PPFIBP1 ARFGAP3 FOXI1 OGG1 CENPX GABRA1 PLA2G4C COX8A PRLR SNRPF CHST12 KRAS LGALS13 OLA1 CCL21 COX16 DPM3 ECSIT KDM5D GRM4
ZNF702P COPS6 CROCCP3 HSPBP1 POLR1D CBX8 ARL6IP4 UNC5C MRPS15 SH2D3C VPS51 CARS2 ECI1 PRKG1 CCNB1IP1 POMGNT1 PROCR MIR124-1HG ZNHIT1 EMID1 CA1 PCDH12 CYC1 MACROD1 RWDD2B
HHIPL2 CYP7B1 NABP2 CDH16 TAS2R13 SP4 HEMK2 MID2 CNTFR KRR1 RNLS EYA1 UBXN6 XAF1 UCKL1 SUMO4 STAMBP OXLD1 STAG3L4 EIF4EBP1 SNRPE NRN1 SFI1 TARBP2 NAA15
AASDHPPT IFNA14 LRRC14 MCRS1 MYOC KLF4 SLC26A4 HES2 MMP1 GSTM4 CRTAM HECW1 DIPK2B EIF1AY ZWINT CACNB2 C11orf21 COL8A2 NPY6RP TMEM106B GP5 NELFB NTAQ1 TAS2R4 ISL1
TYMS PKD1L1-AS1 RUSF1 SIGLEC15 HS1BP3 INCENP SRI DTYMK ZFP2 RABL3 CHD2 EN2 CDK6 PGLYRP4 TIPRL OPHN1 SARS2 SLC25A11 TRMU SLC25A30 RIC8A COX10 ABHD17A SLC4A1 MAGOHB
GALNT14 CADM4 THAP4 REXO2 MRTO4 CD7 ATP12A LOC100130331 MRPS34 COA3 DYNC2I1 IFT22 SLC2A4RG CBLIF SLC5A4 GSS ABI3BP ZNF226 PTDSS2 LYRM4 PAX8 STOML2 PSMB6 MRGBP ZMAT5
KLF2 ATP5MG MYF5 GMPR2 ETV3 ASCL3 TEAD1 FMO2 SCD5 GINS1 CXCR6 GPX1 SOCS2 OR7A5 U2AF2 ATG10 TEX41 SPHK1 OSM WRNIP1 SKP2 MYBPH KAZN CXCL3 CDH7
NMU ZKSCAN7 ZNF22 CST8 SPEG RALY IFNB1 KCNC3 TLX1 PGLS TMEM223 PARL ATF6B BANF1 PPFIA4 ITGAX SPTB SURF1 AMELY MAD2L1 DCHS2 TPD52L2 POLD2 ABCB7

Decreased expression (293):
RPS23, USP6NL, RPL7A, RPS18, CYB5R2, PAIP2B, IQGAP1, TRAPPC10, ATF7IP2, RPS10, MBTPS1, TNFAIP1, RPL41, TMEM164, FAM168B, PRDM4, HIVEP1, RPL23A, SLC9A6, AP3B1, RBM34, SEC63, MYO1D, PDIA5, SYNE2,
ENPP2, YIF1B, RPL21, MYL7, CEP55, HECA, ZNF106, TDP1, EFNA1, SSH1, SMARCC1, PITRM1, IK, CAB39, ERC2, DDX24, SLC26A2, TPR, GPR107, GRB10, C6orf47, PRDX6, RAB21, ACVR1B, ITPKB,
RPS15, QKI, RPL31, SLC6A2, DST, PRG4, MSL3, GREB1, POGK, KIAA0232, RPS14, NIN, BTAF1, PALMD, ZBTB39, EML1, FAM222B, CENPO, GYG2, APC, CTRL, OR7A10, MIEF1, EEIG1, RPL4,
RPS24, ISOC1, RANBP2, PLAG1, TRIM27, B4GALT4, ZFC3H1, MTM1, FOXO1, RPLP0, ITFG1, PSMD7, SRP14, UPF2, TET3, FAM20B, RIOK2, AASS, SRPK1, GCC1, RPL9, TYRO3, TREML2, MEF2A, ZC3H14,
MTNAP1, STX2, STK38, CDV3, DRD4, ARFGEF1, RTF1, PRRC2C, MAN2A1, PITPNA, CDC37L1, RPS4X, CHST3, ITSN1, SEC61A2, SOX3, ATAT1, ARID3A, SH3BP5, GDPD2, GPATCH8, JPT2, CPA1, EPM2A, UNC119B,
GAB2, EXOC6B, PLCL2, MTMR4, SLC18A2, KHDC4, DDX5, RPL32, GALR2, NAP1L3, TRIM26, AFG2B, RASAL2, AGO2, CDK2, RAB3GAP2, ORC1, CLIC5, SECISBP2L, PURG, SERINC5, RPS6KA3, RPL30, DENND1B, PLAGL2,
LIG3, PTH, SLC33A1, SEPTIN8, FEZ2, PIP4K2B, PGAP1, DONSON, SLC25A28, ATAD2B, PEX2, KDM2A, SYT5, EIF5B, FBXW11, EPRS1, MTOR, LANCL2, ACLY, QRICH1, MTO1, CPT2, FER, WNT10B, MLNR,
CDK5R1, KLKB1, CES1, RNF8, ZC3H11A, KLK12, LCP1, TTLL5, PLEKHA8P1, TMEM127, SEL1L, NPTXR, ATXN3, EFCAB14, PPP1R1A, RAPGEFL1, DTX3, ZDHHC6, TSPYL4, ZC3H13, HSP90AB1, WDR37, CYLD, PIK3R4, ADAR,
GIGYF2, RALGPS1, WDR48, CRYBG1, AARS1, STAT1, RPL39, IQCB1, KLK11, ELOA, NAAA, HLA-B, PSME3IP1, RNF38, DPYSL3, GNE, DHX16, UPF3B, TUT7, PLXNA3, AHCTF1, ATP2A2, NCBP1, WFS1, COBLL1,
PLTP, C9orf78, HSD17B1, TTC3, ARID5B, AACS, SYNRG, CTSZ, ACOXL, ALDH18A1, USP53, SEC14L1, OPRK1, TRIM33, CNOT1, IGFALS, USP25, ARAP2, NKTR, KLHL18, PDIA6, TPPP3, BTD, MDC1, PLP1,
LMO1, KHSRP, GTF3C4, SSTR2, POLR2B, MAN1A2, AFF1, IL9, TSPAN8, MAD2L1BP, TATDN2, DMXL1, NT5C2, LUC7L2, MTHFSD, INS, EDRF1, FTO, TAP1, SOX2, PER3, NAALAD2, EPB41L4B, BRAP, GRK1,
SLC19A2, GSTA1, IMPG1, NOS2, CCNJ, ZNF184, USP9X, SLC6A16, PI4KA, ZBED4, SLC7A6, FIG4, DUSP3, ZXDC, TMPRSS2, YTHDC1, LETM1, LCOR

Gene list: BRD-K67460571
